# AF-33-AM86_0.1uM

Organism: Homo sapiens
Source: Harmonizome dataset NIBR DRUG-seq U2OS MoA Box Gene Expression Profiles
Set type: drug perturbation
Association: gene-drug perturbation associations by differential expression of gene following drug perturbation
Measurement: gene expression by RNA-seq

Dose=0.1uM, Diltiazem, L-Type Calcium Channel Blockers targeting CACNA1C, CACNA1S (Novartis, 39186)

Increased expression (14):
APRT, RPL8, UBA52, CST3, LDHB, RPL35, RPL36, RPS27, UQCRFS1, UBC, SRL, ELOB, RPS18, GPSM1

Decreased expression (2):
- MTF2 (metal response element binding transcription factor 2)
- NIPAL3 (NIPA like domain containing 3)

Link: https://pubchem.ncbi.nlm.nih.gov/compound/39186
